Organism: Homo sapiens
Source: Enrichr library LINCS L1000 Chem Pert
Set type: genes differentially expressed after treatment with a drug or compound
Resource: https://clue.io/

Up-regulated or higher (96):
AASS ABCA4 ABCA5 ABCA6 ABI2 ACO2 ADAMTS7 ADH5 ADRA2A AKR1B1 APBA1 APEH AQP1 ARHGAP33 ARHGAP35 ARIH1 ASPN ATP11A BCL2 BCLAF1 BMP10 BNC2 C11orf71 C1orf35 CA14
CALU CAPN10 CARMIL1 CCL25 CCR9 CEP76 CHMP1B CLN3 CNPY2 COQ8A CPD CYP51A1 DHRS12 DMWD DSP EFCAB11 EIF1AX ELK4 EN1 EPAS1 EPB41L2 EPOR ESR1 FAIM FBXL12
FERMT2 FZD3 GABRB3 GLP2R GTF2E2 GUF1 HADH HIGD2A HNF4G HNRNPAB HOMER2 IFT122 IKBKE KAT6A KCNF1 KIF5C LAP3 MPP3 NPHP4 NPR2 OXA1L P2RY13 PAX4 PDGFRA PLCE1
PRAF2 PRCP PTK2B PTN REEP5 SEC63 SH2D3A SH3BP5 SLC5A6 SMNDC1 SPAG7 UTP14A WASHC3 ZNF783 ZNF79 ZNHIT2 ZNHIT3 ZNHIT6 ZWINT ZXDB ZXDC

Down-regulated or lower (35):
ADA, ADAR, ANK2, ART3, ATP2A3, ATP8B2, AZGP1, C6orf62, CASK, CDK10, CENPC, CPOX, DAXX, DDX27, ECEL1, EGFR, GALR2, GNPAT, GRB10, KAZALD1, MTMR7, NRSN2, NRTN, PLP1, PLS3,
PLXNA1, RFPL2, RPL18, RRN3, SIKE1, SKP1, SLC22A1, SLC3A2, SSTR3, ZNF287

Set: CPC006 HEPG2 6H-imd 0354-10.0
